# Cdk8 19 Senexin Tnf-Alpha GSE101629 2

Organism: Homo sapiens
Source: Enrichr library RNAseq Automatic GEO Signatures Human
Set type: genes differentially expressed between conditions of a GEO RNA-seq study

Up-regulated or higher (250):
CXCL8, NFKB1, N4BP3, TAPBP, IL6ST, CSF1, ELOVL5, HIVEP1, PPP1R15A, PTX3, NFKBIE, PATL1, TTC21B, CCDC50, IFT56, NDNF, VEZF1, IER3, PHLDB2, KMT2A, METTL18, ITSN2, HJURP, B4GALT1, GABPB1,
CREB1, REL, NFKB2, ZBTB21, SSTR2, NUAK2, MMD, MAP3K8, USP47, SLC16A9, CENPF, RASGRP1, CD83, TAP1, CNOT9, KLHL5, FILIP1L, PROX1, GABARAPL1, PTGES, INO80D, ZKSCAN1, DEPP1, APOLD1, TMCC3,
KIF23, MAPK6, RBM38, METTL4, C5orf34, TVP23B, PIK3CA, DSC2, DUSP16, CCNT1, C6orf62, LRIG3, PANK1, ZNF254, MINDY3, DLGAP5, SNAPC1, STARD4, CXCL3, NIPA1, IFNGR2, ARHGEF39, TTK, IGSF3, BIRC2,
SAMD9, STAM2, TOP2A, NF1, ZC3H12C, RP11-468E2.1, BLTP3A, NDC80, GTF2A1, ZBTB5, ITCH, LRCH3, DCP1A, ZHX2, GPATCH2L, CFAP221, ALAS1, RAP2C, AURKA, SRSF12, TBK1, ECT2, MARVELD2, SPRED2, POC1B-GALNT4,
TP53, ANO5, KLF6, HIVEP2, LRP12, GREM1, FGFR2, COBLL1, CLUHP3, BCL3, BCAR3, DDR1, RNF11, ANKRD33B, KIF14, CDC27, CTD-2550O8.5, FNDC3B, PLK4, FRMD4B, RACGAP1, STK17A, IRGQ, SPRY4, KIF11,
CYLD, TMEM106B, CTTNBP2NL, WASHC4, TTBK2, BCR, SAMD4A, SNAPC3, IL32, OPTN, PLAU, JUNB, AC241585.1, YPEL5, SDCBP, CXCL10, LRIF1, KRCC1, IRF2, NCOA7, TLX3, MIER3, SDC4, PIGF, PARP8,
NUP153, CXCL6, MED13, TIFA, BMPR1A, CHST15, GTSE1, GOSR1, G2E3, MARCKS, RAB3IP, RIPK2, NR3C1, CDK17, TRAF3, BTG3, MICB, SIX4, MTBP, MASTL, TRIM37, GNE, IPMK, SGPP2, LPGAT1,
VMA12, NEDD4L, ERO1B, KIAA0232, AC245100.1, MBNL2, SERPINB8, ZNF101, PPP4R2, AFF4, HMGXB4, LARP6, EFNA1, CEP350, KRABD5, BCL10, MCL1, CCNG1, TRAPPC13, CENPE, CSNK1G3, CRIM1, PPP1R15B, FRS2, BMP2,
RELB, CNTNAP1, BIRC3, TRUB1, CHM, CPEB4, MFHAS1, TNFRSF9, STIL, TNFAIP3, CXCL1, SPOPL, CDC50A, FAS, BLTP3B, IRF1, CEP97, ZBTB10, MSX1, ARHGAP11A, DAAM1, RAD54B, MYB, NRAS, DEPDC1,
ETS1, GRAMD2B, SREK1IP1, NFKBIA, TNFRSF10B, PLEKHA1, SYT14, PRRG4, EMILIN2, FIBIN, SLC16A6, PHLDA1, TAB2, RAB23, NFE2L3, CEP170, CCL2, SLC2A6, USP43, PRICKLE1, IRAK2, ENTPD5, GORAB, DUSP8, DRAM1

Down-regulated or lower (250):
ABHD11 AC005943.2 ACTG1 ADAMTS1 ADAMTS15 ADORA2B AKAP1 AMH AMOT ARC ARL4C ARRDC4 ASPNAT ATF5 BAHD1 BAIAP2 BASP1 BCAP31 BCL2L11 BHLHE40 BMF BOLA2 BRD2 C19orf48P C1orf216
C1orf35 CABLES1 CAMKK1 CARD10 CARHSP1 CBX8 CCDC85C CCN2 CCN3 CCND1 CCND2 CDK16 CDKN1A CDX2 CEBPA CH507-42P11.8 CITED2 CLU CNNM1 CSNK1D CXCR4 DACT1 DBP DDIT4 DDX11
DDX3X DHCR24 DIPK2A DKC1 DUSP1 DUSP2 DUSP7 DYNLL1 DYNLL2 EFNB1 EFNB2 EGLN3 EGR1 ELF4 EMX1 ENO1P4 EPOP FAM174C FAM222A FDFT1 FGFR3 FGFRL1 FOS FRAT2 FSCN1
FTL FZD8 GABRE GAS1 GCLC GLA GLUL GP1BB H1-0 H2AC25 H2AC6 H2AX H2BC21 H3C14 H3C15 HES1 HEXIM1 HEY1 HK2 HMGCS1 HOXA11 HOXA5 HSPA1A HSPA1B HSPA8
HSPB1 ICAM3 ID1 ID2 ID3 ID4 IDI1 IFFO1 IFFO2 IGFBP5 IMPDH1 INSIG1 IRS2 IRS4 JADE2 JAG2 JUN JUP KCTD12 KHK KIAA2013 KIT KLF16 KLHL15 KLHL21
KMT5C KRT19 LASP1 LBH LGR5 LMO4 LRATD1 LRATD2 LRFN1 LRFN4 LYPD1 MAF MAFB MAFK MAP2K3 MAT2A MIDN MNT MPP3 MT-ATP6 MT-CO2 MYC NAA10 NALF2 NDRG1
NEFH NEFL NHERF1 NOTCH1 NPTX1 NPTX2 NR1D1 P3H4 PCDH10 PCDH9 PGF PHLDA3 PIK3R3 PKDCC PLCXD1 PLEKHH3 PMAIP1 PNP PNPLA2 POLR1G POLR3H POU3F2 POU3F3 PPARGC1B PPP1R9B
PRMT2IP PRXL2B PTCH1 PTMA PTMS PVR RAB40C RAI2 RALGDS RASL11A RBMX RGMA RGS2 RHOB RNF122 RP11-1212A22.1 RP11-1212A22.4 RP11-673C5.1 RP6-24A23.6 RPL23AP42 RPL28 RPL41 RPLP2 RPP25 RPS28
RRM2 RRP1 RUNX1T1 SAC3D1 SAFB2 SAT1 SHISA2 SKI SLBP SLC1A5 SLC2A1 SLC6A8 SLCO4A1 SMAD6 SOX11 SOX12 SOX4 SPRY1 SQLE STC2 TEAD4 TFAP2A TFAP4 TGIF1 THAP11
THEM6 TIGD5 TIMP3 TLE3 TMEM201 TOB1 TPRN TRIB1 TSC22D3 TSPYL2 TXNIP UBC UBL4A UHRF1 UNC93B1 USP11 WNT9A YJEFN3 ZBTB12 ZCCHC12 ZIC2 ZNF503 ZNF703 ZNF711 ZNRF3

Study: GSE101629
